Canagliflozin (hemihydrate)_HS-578T
Homo sapiens, Harmonizome dataset Tahoe Therapeutics Tahoe 100M Perturbation Atlas

Canagliflozin (hemihydrate) perturbation in HS-578T cell line (Tahoe Therapeutics)

Set type: drug perturbation
Association: gene-drug perturbation associations by differential expression of gene following drug perturbation
Measurement: gene expression by RNA-seq

Increased expression (100):
- MT2A (metallothionein 2A)
- HSPA5 (heat shock protein family A (Hsp70) member 5)
- ATP13A3 (ATPase 13A3)
- HSP90AB1 (heat shock protein 90 alpha family class B member 1)
- YWHAZ (tyrosine 3-monooxygenase/tryptophan 5-monooxygenase activation protein zeta)
- IGFBP7 (insulin like growth factor binding protein 7)
- ITGA2 (integrin subunit alpha 2)
- POSTN (periostin)
- SQLE (squalene epoxidase)
- TFPI (tissue factor pathway inhibitor)
- ANXA2 (annexin A2)
- ARRDC3 (arrestin domain containing 3)
- BZW1 (basic leucine zipper and W2 domains 1)
- LDHA (lactate dehydrogenase A)
- KMT2E (lysine methyltransferase 2E (inactive))
- MT1X (metallothionein 1X)
- CAVIN1 (caveolae associated protein 1)
- SMAD3 (SMAD family member 3)
- KLF6 (KLF transcription factor 6)
- NPM1 (nucleophosmin 1)
- NAMPT (nicotinamide phosphoribosyltransferase)
- TOP2A (DNA topoisomerase II alpha)
- FTH1 (ferritin heavy chain 1)
- SPTBN1 (spectrin beta, non-erythrocytic 1)
- CALM1 (calmodulin 1)
- ZNF292 (zinc finger protein 292)
- ITGB1 (integrin subunit beta 1)
- SPAG9 (sperm associated antigen 9)
- STC1 (stanniocalcin 1)
- HMGB2 (high mobility group box 2)
- CSDE1 (cold shock domain containing E1)
- RIPK2 (receptor interacting serine/threonine kinase 2)
- ELL2 (elongation factor for RNA polymerase II 2)
- TRIO (trio Rho guanine nucleotide exchange factor)
- FN1 (fibronectin 1)
- COL4A1 (collagen type IV alpha 1 chain)
- RASA2 (RAS p21 protein activator 2)
- SERPINE1 (serpin family E member 1)
- HSP90AA1 (heat shock protein 90 alpha family class A member 1)
- YWHAQ (tyrosine 3-monooxygenase/tryptophan 5-monooxygenase activation protein theta)
- ARHGAP29 (Rho GTPase activating protein 29)
- PLAUR (plasminogen activator, urokinase receptor)
- ITGA5 (integrin subunit alpha 5)
- ARL6IP1 (ARL6 interacting reticulophagy regulator 1)
- CALR (calreticulin)
- RLF (RLF zinc finger)
- DDIT4 (DNA damage inducible transcript 4)
- GNAI3 (G protein subunit alpha i3)
- VIM (vimentin)
- STAT1 (signal transducer and activator of transcription 1)
- FNBP1L (formin binding protein 1 like)
- MKI67 (marker of proliferation Ki-67)
- RPL18 (ribosomal protein L18)
- TNFRSF10B (TNF receptor superfamily member 10b)
- NFE2L1 (NFE2 like bZIP transcription factor 1)
- APP (amyloid beta precursor protein)
- KLF7 (KLF transcription factor 7)
- HYOU1 (hypoxia up-regulated 1)
- OGA (O-GlcNAcase)
- UBA6 (ubiquitin like modifier activating enzyme 6)
- MATR3 (matrin 3)
- SERINC1 (serine incorporator 1)
- PTMA (prothymosin alpha)
- B2M (beta-2-microglobulin)
- RAD21 (RAD21 cohesin complex component)
- SYNCRIP (synaptotagmin binding cytoplasmic RNA interacting protein)
- USP3 (ubiquitin specific peptidase 3)
- HIF1A (hypoxia inducible factor 1 subunit alpha)
- NFIX (nuclear factor I X)
- SEPTIN7 (septin 7)
- VCAN (versican)
- RNF145 (ring finger protein 145)
- TAF1D (TATA-box binding protein associated factor, RNA polymerase I subunit D)
- KDELR1 (KDEL endoplasmic reticulum protein retention receptor 1)
- PRRC2C (proline rich coiled-coil 2C)
- PPP2R2A (protein phosphatase 2 regulatory subunit Balpha)
- RNF24 (ring finger protein 24)
- TPX2 (TPX2 microtubule nucleation factor)
- CTNNB1 (catenin beta 1)
- TBC1D10A (TBC1 domain family member 10A)
- RPS3 (ribosomal protein S3)
- HSPD1 (heat shock protein family D (Hsp60) member 1)
- SLC20A1 (solute carrier family 20 member 1)
- MYH9 (myosin heavy chain 9)
- PTPN1 (protein tyrosine phosphatase non-receptor type 1)
- SMC4 (structural maintenance of chromosomes 4)
- ALCAM (activated leukocyte cell adhesion molecule)
- ACSL3 (acyl-CoA synthetase long chain family member 3)
- CYP51A1 (cytochrome P450 family 51 subfamily A member 1)
- RAB8B (RAB8B, member RAS oncogene family)
- ICAM1 (intercellular adhesion molecule 1)
- RPS2 (ribosomal protein S2)
- LOX (lysyl oxidase)
- DRAP1 (DR1 associated protein 1)
- PLOD2 (procollagen-lysine,2-oxoglutarate 5-dioxygenase 2)
- TNIP1 (TNFAIP3 interacting protein 1)
- DLG1 (discs large MAGUK scaffold protein 1)
- CENPF (centromere protein F)
- CALM2 (calmodulin 2)
- MIER1 (MIER1 transcriptional regulator)

Decreased expression (100):
- IGFBP3 (insulin like growth factor binding protein 3)
- NDRG1 (N-myc downstream regulated 1)
- GAPDH (glyceraldehyde-3-phosphate dehydrogenase)
- COL1A1 (collagen type I alpha 1 chain)
- CDH13 (cadherin 13)
- RPL35A (ribosomal protein L35a)
- TGFBI (transforming growth factor beta induced)
- GBE1 (1,4-alpha-glucan branching enzyme 1)
- ACTG1 (actin gamma 1)
- CADM1 (cell adhesion molecule 1)
- KCNMA1 (potassium calcium-activated channel subfamily M alpha 1)
- NKAIN3 (sodium/potassium transporting ATPase interacting 3)
- EXT1 (exostosin glycosyltransferase 1)
- PSD3 (pleckstrin and Sec7 domain containing 3)
- COL5A1 (collagen type V alpha 1 chain)
- FNDC3B (fibronectin type III domain containing 3B)
- TMEM158 (transmembrane protein 158)
- FBN1 (fibrillin 1)
- UBC (ubiquitin C)
- P4HB (prolyl 4-hydroxylase subunit beta)
- HLA-B (major histocompatibility complex, class I, B)
- VEGFA (vascular endothelial growth factor A)
- TIMP3 (TIMP metallopeptidase inhibitor 3)
- GOLGB1 (golgin B1)
- TRPS1 (transcriptional repressor GATA binding 1)
- ZBTB20 (zinc finger and BTB domain containing 20)
- SPOCK1 (SPARC (osteonectin), cwcv and kazal like domains proteoglycan 1)
- RBMS3 (RNA binding motif single stranded interacting protein 3)
- DPYD (dihydropyrimidine dehydrogenase)
- HSP90B1 (heat shock protein 90 beta family member 1)
- NALF1 (NALCN channel auxiliary factor 1)
- RPS6 (ribosomal protein S6)
- EGFR (epidermal growth factor receptor)
- IER3 (immediate early response 3)
- TMSB10 (thymosin beta 10)
- GLIS3 (GLIS family zinc finger 3)
- F3 (coagulation factor III, tissue factor)
- NAV1 (neuron navigator 1)
- ZSWIM6 (zinc finger SWIM-type containing 6)
- ADAMTS6 (ADAM metallopeptidase with thrombospondin type 1 motif 6)
- SEMA5A (semaphorin 5A)
- IARS1 (isoleucyl-tRNA synthetase 1)
- FTL (ferritin light chain)
- JARID2 (jumonji and AT-rich interaction domain containing 2)
- RPS8 (ribosomal protein S8)
- TPT1 (tumor protein, translationally-controlled 1)
- ENO2 (enolase 2)
- ATXN1 (ataxin 1)
- AGAP1 (ArfGAP with GTPase domain, ankyrin repeat and PH domain 1)
- RPL37A (ribosomal protein L37a)
- MAGI2 (membrane associated guanylate kinase, WW and PDZ domain containing 2)
- CALD1 (caldesmon 1)
- UBE2E2 (ubiquitin conjugating enzyme E2 E2)
- PTPRG (protein tyrosine phosphatase receptor type G)
- SEC61A1 (SEC61 translocon subunit alpha 1)
- ASPH (aspartate beta-hydroxylase)
- LPP (LIM domain containing preferred translocation partner in lipoma)
- HSPA9 (heat shock protein family A (Hsp70) member 9)
- LRRFIP1 (LRR binding FLII interacting protein 1)
- PDE10A (phosphodiesterase 10A)
- ASAP1 (ArfGAP with SH3 domain, ankyrin repeat and PH domain 1)
- HLA-A (major histocompatibility complex, class I, A)
- ITPR1 (inositol 1,4,5-trisphosphate receptor type 1)
- RPS11 (ribosomal protein S11)
- PFKFB4 (6-phosphofructo-2-kinase/fructose-2,6-biphosphatase 4)
- GFPT1 (glutamine--fructose-6-phosphate transaminase 1)
- EIF1 (eukaryotic translation initiation factor 1)
- CMIP (c-Maf inducing protein)
- RAB7A (RAB7A, member RAS oncogene family)
- FNIP1 (folliculin interacting protein 1)
- AHNAK (AHNAK nucleoprotein)
- RPL28 (ribosomal protein L28)
- ARL4C (ARF like GTPase 4C)
- PAG1 (phosphoprotein membrane anchor with glycosphingolipid microdomains 1)
- PDE4D (phosphodiesterase 4D)
- PPIB (peptidylprolyl isomerase B)
- IL6 (interleukin 6)
- CLMP (CXADR like cell adhesion molecule)
- HM13 (histocompatibility minor 13)
- RPS23 (ribosomal protein S23)
- PRELID2 (PRELI domain containing 2)
- CD44 (CD44 molecule (IN blood group))
- VCL (vinculin)
- CUX1 (cut like homeobox 1)
- COL6A1 (collagen type VI alpha 1 chain)
- LIMS1 (LIM zinc finger domain containing 1)
- ANKHD1 (ankyrin repeat and KH domain containing 1)
- SLC38A2 (solute carrier family 38 member 2)
- PPP3CC (protein phosphatase 3 catalytic subunit gamma)
- ZCCHC7 (zinc finger CCHC-type containing 7)
- ABI3BP (ABI family member 3 binding protein)
- TBC1D22A (TBC1 domain family member 22A)
- PDIA5 (protein disulfide isomerase family A member 5)
- RPS15 (ribosomal protein S15)
- RPL34 (ribosomal protein L34)
- AGO3 (argonaute RISC catalytic component 3)
- PDLIM5 (PDZ and LIM domain 5)
- TPM2 (tropomyosin 2)
- SP100 (SP100 nuclear body protein)
- KDM4B (lysine demethylase 4B)
